# Tfap2a (DataSet_11_295)

Organism: Mus musculus
Source: KnockTF
Method: differential expression after knockdown or knockout of a transcription factor or cofactor; direction is not given

Most changed genes, in the source's order (500):
Pou4f1, Pou4f2, Pax7, Barhl1, Serpina3g, Ccr6, Irx5, Gm7244, Lcn2, Duox2, Gpx6, Ptpn7, Nr5a2, Gm6578, Ppbp, Rbp3, Eomes, Ppp1r1c, Irx2, 4921525O09Rik, Ntrk1, Slc9a4, C4bp, Krt15, Ush2a,
Mir199b, 4933428C19Rik, Npm3-ps1, Catsperg2, Adam3, BC048507, Gja3, Lhx8, 1700030C10Rik, Shox2, Clspn, Pitx2, Cd8a, Tmem95, Serpina3f, Serpina9, AI606473, Oxt, Spmip5, Chrna6, Slc6a5, Dmbx1, Wnt9b, 4930594C11Rik, 4930547E08Rik,
Mgarp, Gm6260, Zfp784, Acsm4, Lyz1, 2310065F04Rik, Spata20, 1700121N20Rik, Otx2os1, Soat2, Pou4f3, Tex16, Irs4, Cnga3, Vmn2r27, Cyp2a5, E230025N22Rik, Lhx9, Cox8b, 4930555B11Rik, Zfp1005, Wfdc15b, Ccl19, Ucn, Ckm,
Ido1, Dnmt3l, Ascl4, Slfnlnc, Tac4, Meox2, Ucn3, 2310020H05Rik, Kcne1, Sult1c1, Acsbg2, Otc, Tspy-ps, Mab21l2, 4933429O19Rik, Bpifb1, Sost, Clec12a, Lactbl1, Smpx, Spink8, Capn11, Gm5801, Slc10a4, Nr1i3,
Glt6d2, 4930443O20Rik, Fshb, 5031425F14Rik, Il22ra1, Vmn1r43, Klk7, Slc5a2, Mtnr1a, Mmp12, Snord98, Kera, Gm11961, Snord49a, Cdrt4, Six6, Mir665, Duxbl1, Atp12a, Cyp2d26, Trem1, Mir5112, Rxrg, Il16, Dsg1c,
Mir1198, Pon1, Drd2, Gm5523, Bmp8a, Calcr, 2310002F09Rik, Scin, Ubash3a, Pomc, C1ql2, Chat, Slc5a7, Btnl9, Prss56, Vipr2, Iyd, Gabrr2, Gpr6, Myog, 4930590L20Rik, Degs1l, Obp2b, Lhx3, Gm13546,
Angpt4, Birc7, Spata16, BC107364, Tnfsf8, Gm8439, Gm8615, Ankrd7, Cpa5, Vmn1r21, Mtrnr2l7, Ccdc142, 4933427D06Rik, Cblc, Gm21269, Mir486, Gm2516, 1700026F02Rik, 4930461G14Rik, Slc51b, Gfral, Snord37, Hbq1b, Dppa1, Scimp,
Cd300lb, Gm16497, Ferd3l, Bhmt, Ankdd1b, Actbl2, Prss55, Lrrc15, Zpld1, Tcp10c, Tmem217, Pdxk-ps, Gm4432, H2-Eb2, Cd70, Abcg8, Dsg1a, Gm4952, Mlana, Asmt, Abcc12, Loxhd1, Cabp7, Myo3b, Syndig1l,
Dmrt3, Pla2g2f, Slc18a3, Gm5127, Stoml3, Gm136, Lmx1a, Kcne3, Ptprv, Klkb1, Nkx2-1, Cldn2, Wdr72, Slc4a5, Gpr88, Cd4, Gpr171, Gbp10, Ssu2, Esrp2, Gm1110, Ccr7, Tomm20l, 4930474N09Rik, Fitm1,
1700003D09Rik, Irx3, Dpep1, Pirt, Crx, Ggt6, Dscc1, Prok2, Adora2a, En1, Rdh1, Phf11b, Pcdhb1, Rgs9, Spn, 2610028E06Rik, Il20ra, Gal, Prdm12, Lefty2, Brs3, Oca2, Ankk1, Pde10a, Fermt1,
Lct, 4933400F21Rik, Serpinb11, Sele, Mael, 6430710C18Rik, Trim69, Bpifb3, Fer1l4, Gtsf1l, Kcnmb3, Mab21l1, Cym, C8b, Snord55, Runx3, Slc34a2, Lpcat2b, Hpd, 5031434C07Rik, Klrc2, Cyp2a12, U2af1l4, Nox4, Ccdc83,
Muc5ac, F11, Piwil4, Crtam, Sh2d7, Onecut1, C430002N11Rik, 4930593C16Rik, 4930486F22Rik, Gm4489, Inhbc, Aipl1, Serpinf2, Gm11529, Agr2, Mir681, 1700064M15Rik, Nxnl2, Slc34a1, Lect2, 1700100L14Rik, Tmem174, Ltb4r1, Phf11a, Rp1l1,
Prss51, 4933402J15Rik, Lypd2, Ly6i, Hrg, Cd200r4, Csnk2a2ip, Plg, Lta, Opn5, Tslp, Nutf2-ps1, Smim9, Tjp3, Foxb1, 0610005C13Rik, Slc35d3, Epn3, Lgals7, Mpo, Ihh, Pkp1, Pif1, Cacng1, Pp2d1,
Gpr50, Drd4, Impg1, Sh3rf2, S100a8, Cxcl5, A530053G22Rik, Krt17, Mat1a, Slc22a1, F5, Tmprss11a, Zfp457, Gh, Fut7, Gm16617, Retnlg, Otx2, 4930447N08Rik, Gnb3, Dsp, Drd3, Cxcr2, Prkag3, Lhx4,
Kcnk15, Ctcfl, Trim54, Cav3, Klri2, Tarm1, Ffar2, Snord32a, Izumo1, Itgad, Scgb1c1, Mir26a-1, Vrtn, Ltbp2, Gtsf1, Tulp1, Snord58b, Gpha2, Gm5512, Nxf3, Gm15104, F630042J09Rik, Ucma, Nphs2, Sult1c2,
Casr, Tcp10b, Aqp1, Lhb, Crlf1, Kl, Agtr1a, Otos, Klk10, Abhd12b, Gm11149, 4930572O13Rik, Bpifa1, Gm11468, Aqp7, Prss8, Khdc3, Ltf, 6030468B19Rik, Serpina3c, Mir154, Ear2, Fpr2, Pcdha4, Sec14l3,
Fam24a, Rspo4, Vtcn1, Lefty1, Scn4b, Eme1, Lyg2, Sptlc3, 1700012B09Rik, Tc2n, Kcne2, Acp5, Cripto, Gdnf, Corin, Mfrp, Rbpjl, Ripply3, BB031773, Sec14l4, Glp1r, A2m, Best3, Krt18, Slc39a4,
Gabrq, Ttr, Sostdc1, Isl1, Gbx1, 4930444P10Rik, Khdc1b, Rufy4, Elf3, Pdc, 4930452N14Rik, Tbx19, Gm4847, Fmo9, Sh2d1b1, Wdr64, Mir5128, Actc1dt, Fam227b, Zfp345, Tldc2, Pck1, Vmn2r2, Hrnr, Myoz2,
Mcoln2, Depdc1a, Tnfsf15, Mir491, Angptl3, Hmgb4, E330017L17Rik, Ldlrad2, Pramel1, Masp2, 5031410I06Rik, Ccdc121, Ugt2b5, Afp, Naa11, 2310034O05Rik, Barhl2, Grifin, Gm6408, D830026I12Rik, Hyal6, Gm3279, Rpl34-ps1, Figla, Mfap5,
Clec12b, Gprc5d, Vmn1r90, Pinlyp, Cd177, Krtdap, Fut1, 4933405O20Rik, Gm7367, Plin1, Gm15133, Trim34b, Pdilt, 4933432K03Rik, Cd19, Nkx1-2, H19, Gm15350, 1810019D21Rik, Gm1943, Bsx, Apoa1, Isl2, Gm16130, B230323A14Rik
